Organism: Homo sapiens
Source: Harmonizome dataset CMAP Signatures of Differentially Expressed Genes for Small Molecules
Set type: small molecule perturbation
Association: gene-small molecule associations by differential expression of gene following small molecule perturbation
Measurement: gene expression by microarray

Increased expression (100):
CDH15 PPP1R15A SQLE AQP3 CXCL2 IFIH1 TNFAIP3 DDIT3 CTH ZC3HAV1 DDIT4 URB1 PMAIP1 RBFOX1 C1orf116 EGR1 KLF6 KLF4 PTGES FGFBP1 MT1F IL11 IL33R PCK2 CHAC1
SAT1 PGK1 CD55 FGF2 LRP2 FLRT2 GADD45B HSPA6 HSP90B1 IFIT1 CXCL3 RSAD2 HERC5 FOS NFKBIA IFNB1 ISG20 CCNG2 S100P HERPUD1 ZFP36 IFIT2 KCNJ2 TTLL3 OAS1
KRT16 DUSP1 SCD ZNF165 ADM IFIT3 RGS4 SEC24D SQSTM1 GK NR4A2 INSIG1 WIPI1 OASL RNF39 GPRC5A HMOX1 ARC KRT34 TNFSF15 IL6 TENT5A KRT17 PHOX2B RIGI
CEBPG TRIM29 TRIB3 MT1HL1 PTGS2 DNAJB9 JUND CEBPB CXCL8 CDKN1C TBX6 RELB MT1E MT1X ATF3 RND1 CDKN1A SLC30A1 PTPRR PDE4D DYNC1LI2 ASNS GGT1 MT1M NUPR1

Decreased expression (97):
- ACTR8 (actin related protein 8)
- ADAMTS3 (ADAM metallopeptidase with thrombospondin type 1 motif 3)
- AKR1B10 (aldo-keto reductase family 1 member B10)
- APBB1 (amyloid beta precursor protein binding family B member 1)
- ARHGAP24 (Rho GTPase activating protein 24)
- ASAP3 (ArfGAP with SH3 domain, ankyrin repeat and PH domain 3)
- ASPSCR1 (ASPSCR1 tether for SLC2A4, UBX domain containing)
- ATG16L1 (autophagy related 16 like 1)
- BAG4 (BAG cochaperone 4)
- BBS7 (Bardet-Biedl syndrome 7)
- CCDC85C (coiled-coil domain containing 85C)
- CCNE2 (cyclin E2)
- CDC25A (cell division cycle 25A)
- CEP295 (centrosomal protein 295)
- CNNM1 (cyclin and CBS domain divalent metal cation transport mediator 1)
- CNNM4 (cyclin and CBS domain divalent metal cation transport mediator 4)
- COBL (cordon-bleu WH2 repeat protein)
- COLGALT2 (collagen beta(1-O)galactosyltransferase 2)
- CPNE7 (copine 7)
- CRYBB2P1 (crystallin beta B2 pseudogene 1)
- CSRNP3 (cysteine and serine rich nuclear protein 3)
- CTSO (cathepsin O)
- DCLRE1A (DNA cross-link repair 1A)
- DTL (denticleless E3 ubiquitin protein ligase adapter)
- E2F8 (E2F transcription factor 8)
- ECM1 (extracellular matrix protein 1)
- EIF5A2 (eukaryotic translation initiation factor 5A2)
- ETAA1 (ETAA1 activator of ATR kinase)
- F2R (coagulation factor II thrombin receptor)
- FAM50B (family with sequence similarity 50 member B)
- FHOD1 (formin homology 2 domain containing 1)
- FZD3 (frizzled class receptor 3)
- GALT (galactose-1-phosphate uridylyltransferase)
- GET1 (guided entry of tail-anchored proteins factor 1)
- GNA14 (G protein subunit alpha 14)
- GPATCH1 (G-patch domain containing 1)
- GRAMD1C (GRAM domain containing 1C)
- GRPR (gastrin releasing peptide receptor)
- HOXA2 (homeobox A2)
- HOXA4 (homeobox A4)
- IFT81 (intraflagellar transport 81)
- IL1B (interleukin 1 beta)
- INCENP (inner centromere protein)
- INPP5B (inositol polyphosphate-5-phosphatase B)
- IRS1 (insulin receptor substrate 1)
- KIAA1549L (KIAA1549 like)
- KIF3A (kinesin family member 3A)
- KLHDC4 (kelch domain containing 4)
- LIN7B (lin-7 cell polarity scaffold B)
- LMNB1 (lamin B1)
- LRRC37A3 (leucine rich repeat containing 37 member A3)
- LTBP2 (latent transforming growth factor beta binding protein 2)
- MANBA (mannosidase beta)
- MAP3K20 (mitogen-activated protein kinase kinase kinase 20)
- MCM3 (minichromosome maintenance complex component 3)
- MOXD1 (monooxygenase DBH like 1)
- NDP (norrin cystine knot growth factor NDP)
- NME5 (NME/NM23 family member 5)
- NTSR1 (neurotensin receptor 1)
- NUDT11 (nudix hydrolase 11)
- P2RY6 (pyrimidinergic receptor P2Y6)
- PAQR6 (progestin and adipoQ receptor family member 6)
- PARP16 (poly(ADP-ribose) polymerase family member 16)
- PER3 (period circadian regulator 3)
- POLH (DNA polymerase eta)
- PPP1R13B (protein phosphatase 1 regulatory subunit 13B)
- PRR14L (proline rich 14 like)
- PRR4 (proline rich 4)
- QSER1 (glutamine and serine rich 1)
- RABL6 (RAB, member RAS oncogene family like 6)
- RIPPLY3 (ripply transcriptional repressor 3)
- RPP25 (ribonuclease P/MRP subunit p25)
- RTL10 (retrotransposon Gag like 10)
- SDC3 (syndecan 3)
- SLC25A10 (solute carrier family 25 member 10)
- SLC36A1 (solute carrier family 36 member 1)
- SLC46A3 (solute carrier family 46 member 3)
- SLITRK5 (SLIT and NTRK like family member 5)
- SORL1 (sortilin related receptor 1)
- SPRY1 (sprouty RTK signaling antagonist 1)
- STAG3L4 (STAG3 cohesin complex component like 4 (pseudogene))
- STARD13 (StAR related lipid transfer domain containing 13)
- STIM1 (stromal interaction molecule 1)
- TGFB3 (transforming growth factor beta 3)
- TGFBR3 (transforming growth factor beta receptor 3)
- TMCC2 (transmembrane and coiled-coil domain family 2)
- TOR3A (torsin family 3 member A)
- TTLL7 (tubulin tyrosine ligase like 7)
- TUBGCP5 (tubulin gamma complex component 5)
- VASH2 (vasohibin 2)
- WDCP (WD repeat and coiled coil containing)
- WDR76 (WD repeat domain 76)
- WNT10B (Wnt family member 10B)
- XPA (XPA, DNA damage recognition and repair factor)
- ZDHHC18 (zDHHC palmitoyltransferase 18)
- ZNF197 (zinc finger protein 197)
- ZNF253 (zinc finger protein 253)

Gene set: astemizole-4471
